GSE213588 8 V 3 TRAMETINIB HUMAN
Homo sapiens, Enrichr library RummaGEO DrugPerturbations 2025

Study: GSE213588
Set type: genes differentially expressed after treatment with a drug or compound
Resource: https://rummageo.com/

Up-regulated or higher (1090):
AAMDC, ABCA2, ABCA6, ABCA8, ABCB5, ABHD14B, ABHD4, ABLIM1, ABR, ABTB1, ACACB, ACADS, ACBD4, ACCS, ACD, ACSS2, ACTMAP, ACVR2B, ADAM10, ADCY1, ADRB2, ADSL, AFF3, AGO4, AHNAK,
AHNAK2, AIFM3, AK5, AKT3, ALDH4A1, ALDH6A1, ALDH9A1, AMDHD2, AMT, ANKRD10, ANTXR1, ANXA4, ANXA5, AP1G2, AP2B1, AP5B1, AP5Z1, APBB1, APP, APPBP2, ARAP1, ARF5, ARHGAP12, ARHGAP23, ARHGAP24,
ARHGAP29, ARHGAP31, ARHGAP39, ARHGAP4, ARHGEF10L, ARHGEF17, ARID1B, ARID4A, ARID5B, ARL2, ARL8A, ARMCX3, ARNT2, ARRB1, ARRDC2, ARSG, ASAH1, ASAP3, ASB1, ATF6B, ATG2A, ATM, ATOSA, ATP13A3, ATP6V0A1,
ATP8B2, ATP9A, ATRN, AVPI1, B4GALT5, BACE2, BACH2, BAHCC1, BAIAP2L1, BAZ2A, BAZ2B, BBC3, BBS2, BCAS3, BDH2, BEGAIN, BEX2, BFAR, BHLHE41, BIRC7, BLTP1, BLVRB, BMF, BMPR1A, BMPR1B,
BMPR2, BNC2, BOK, BPHL, BPTF, BRD8, BSDC1, BTBD2, BTG1, C10orf90, C11orf96, C14orf132, C1orf216, C8orf82, CABLES1, CACNB3, CADPS, CALCOCO1, CALHM2, CAMKK2, CAMLG, CAPN1, CAPN5, CARD6, CASTOR2,
CAV1, CAV2, CBARP, CBX4, CBX7, CCDC106, CCDC188, CCDC191, CCDC24, CCDC40, CCDC50, CCDC92, CCNDBP1, CCNG2, CCNI, CCS, CD109, CD44, CD59, CD9, CD99L2, CDH15, CDIPT, CDK18, CDK19,
CDKN2A, CDKN2B, CDS2, CELF2, CELSR1, CEMIP, CEP104, CEP170B, CERCAM, CERS1, CERT1, CES1, CES2, CFLAR, CHAC1, CHD6, CHL1, CHORDC1, CIRBP, CITED2, CLBA1, CLCN7, CLIP2, CLSTN1, CMTM4,
CNNM3, CNOT6L, CNPPD1, CNTN1, CNTRL, COL6A1, COMTD1, COQ8A, CORO7-PAM16, CPEB2, CPNE3, CRAT, CREB3L4, CREBRF, CRIP2, CRTAC1, CRTC1, CRYL1, CSPG4, CST3, CTBS, CTC1, CTDSP2, CTNNA2, CTNNB1,
CTNND1, CTNS, CTSA, CTSB, CTSF, CTSK, CTSO, CTSZ, CTTN, CTTNBP2NL, CUEDC1, CUEDC2, CUL7, CXCR4, CXXC1, CYB561A3, CYBRD1, CYGB, CYP27A1, CYP2U1, CYTH2, CYTH3, DACT1, DALRD3, DCLK1,
DDR1, DDX59, DDX60, DDX60L, DEPDC7, DEPP1, DEPTOR, DHRS12, DHX58, DIP2B, DIP2C, DIPK1B, DIS3L2, DKK1, DKK2, DLL3, DNAAF1, DNAAF9, DNAJC6, DNASE1L1, DNPH1, DOCK1, DOCK5, DOCK6, DOP1B,
DPH1, DPP7, DPYSL2, DSTYK, DTX3, DUSP22, DUSP4, DVL2, DYRK1B, EDNRB, EEF1A1, EEF2, EFCAB14, EFNA1, EGR3, EHD2, EHHADH, EIF3A, EIF3F, EIF4A2, EIF4B, EIF4EBP3, ELOF1, EMC10, EMP1,
EN2, ENTHD1, ENTPD6, EPS15, EPS8L1, EPS8L2, ERBB2, ERBB3, ERC2, ERCC5, ERCC6, ESYT1, ETV5, EVC, EXOC6B, EXOC7, FA2H, FAM234A, FAM53B, FARP2, FAXDC2, FBXL15, FBXL16, FBXL20, FBXL4,
FBXL8, FBXO2, FBXO32, FBXO44, FBXW4, FBXW5, FBXW8, FCHO2, FCHSD1, FCMR, FGD4, FGFR1, FHIP2A, FKBP8, FLII, FLOT2, FLYWCH1, FMN1, FNBP1L, FNDC10, FOS, FOXK1, FOXN3, FOXO1, FOXO3,
FOXO4, FOXP1, FRAT1, FRMD8, FSTL5, FUOM, FURIN, FYCO1, FYN, GAA, GAB2, GABARAP, GABARAPL1, GABRB3, GALK1, GALNT11, GARRE1, GATAD2B, GCC2, GDF15, GDPD5, GHDC, GID4, GLCE, GLMP,
GLUL, GMIP, GNAQ, GNG12, GNG7, GNPTAB, GOLGA7B, GOLGB1, GPHN, GPM6B, GPR137B, GPR143, GPR153, GPR158, GPR161, GPR37, GPRC5B, GPSM1, GPSM3, GPX4, GRAMD1A, GRAMD4, GRID1, GRN, GSDMD,
GSDME, GSN, GSTZ1, H2AC25, H2AJ, H6PD, HAGHL, HBP1, HDAC10, HDAC11, HDAC5, HDAC6, HDAC9, HEATR5A, HECA, HECTD3, HELZ2, HES6, HEXA, HEXD, HEY2, HGSNAT, HHAT, HIBADH, HIP1,
HIP1R, HIPK2, HIVEP1, HLA-E, HMCN1, HMGCR, HMGCS1, HNMT, HNRNPH2, HPS1, HPS4, HPS5, HS1BP3, HSD17B11, HSD17B14, HSD17B8, HSPB1, ICA1, IDS, IDUA, IFI27, IFI27L2, IFI6, IFIT3, IFT140,
IGBP1, IGF1R, IGFBP7, IL17RC, IL17RD, IMPACT, INF2, INHBA, INO80B, INPP4B, INPP5K, INSR, IP6K1, IQGAP1, IQSEC2, IRF2BP2, IRF7, IRF9, IRS2, IRS4, IRX3, ISG20, ITGA3, ITGAV, ITIH5,
ITM2C, ITPKB, JADE2, JAK1, JMY, JUP, KAT2B, KBTBD11, KCNAB2, KCP, KDM5B, KDM7A, KDSR, KHNYN, KIAA1671, KIF3C, KIFC2, KIT, KLC4, KLF13, KLF3, KLF5, KLF6, KLF7, KLHDC2,
KLHL21, KLHL22, KLHL24, KLHL35, KLHL36, KLHL9, KMT2E, KNDC1, KREMEN1, KRTAP19-1, KYNU, L1CAM, LAMA5, LDB2, LENG9, LGALS3, LGALS3BP, LIMD2, LLGL1, LLGL2, LMBR1, LMBR1L, LMNB2, LMNTD2, LOC102724023,
LONRF1, LPCAT1, LPP, LRCH3, LRP10, LRRC2, LRRK1, LRSAM1, LTA4H, LUZP1, LXN, LYST, LZTFL1, LZTS3, MACROD1, MADD, MAF, MAFF, MAGED2, MAN2B1, MAP1LC3A, MAP1LC3B, MAP3K5, MAP4, MAPK1,
MAPK11, MAPK3, MARCHF2, MARCHF8, MARCHF9, MARCKS, MARK4, MATK, MAVS, MBTPS1, MDGA1, MEAF6, MED15, MEF2A, MEF2D, MEGF6, MELTF, METTL16, METTL27, MFGE8, MGAT4B, MGLL, MIB2, MIEF2, MIMS2,
MINDY2, MKRN1, MLANA, MLLT6, MLPH, MMAB, MMP12, MMP2, MMUT, MOAP1, MOB1B, MOSPD3, MPHOSPH8, MREG, MSMO1, MSRB2, MT2A, MTHFR, MTMR3, MTURN, MTUS1, MVP, MX2, MXD4, MXI1,
MXRA7, MYADM, MYC, MYCBP2, MYLIP, MYO15B, MYO16, MYO1D, MYO1E, MYO5A, NABP1, NAGLU, NARS2, NATD1, NAV2, NBR1, NCOA3, NCOA7, NDRG1, NEK9, NFATC1, NHSL3, NIPAL3, NIPSNAP1, NIPSNAP3A,
NLRP1, NLRP4, NME3, NOA1, NOP53, NOXA1, NPC1, NPC2, NPDC1, NPEPL1, NR1D1, NR1D2, NR1H3, NR4A2, NR4A3, NRBP2, NSMF, NT5C2, NUCB1, NUDT14, NUMA1, OBSL1, OCA2, OCEL1, OGT,
OPRL1, OPTN, ORAI3, OSBPL5, OTUD1, P2RX4, P2RX7, PABPC1, PACS1, PACS2, PAEP, PAFAH1B1, PAQR8, PARP10, PARP3, PATZ1, PAX3, PBXIP1, PCDHGA7, PCED1A, PCK2, PCMTD1, PCMTD2, PCTP, PDCD4,
PDCD6IP, PDE4B, PDK2, PDK4, PELI2, PEX10, PFN2, PGAP3, PGGHG, PGM2L1, PGM5, PHF23, PHLDB1, PIGZ, PIK3C3, PIK3CA, PIK3CB, PIM3, PINK1, PIP4K2A, PIP4K2B, PITPNM1, PJA2, PLA2G6, PLBD2,
PLCG2, PLCL1, PLD2, PLD3, PLEKHG3, PLEKHG4, PLEKHM2, PLEKHO2, PLSCR3, PLSCR4, PLTP, PLXNA1, PLXNC1, PMEL, PNPLA2, PNPLA3, PNPLA6, PNPLA7, PNRC1, PODXL2, POLD4, PPARA, PPM1M, PPM1N, PPP1R3B,
PRAME, PRCD, PREX1, PRKAR1A, PRKCH, PRKCSH, PRKD2, PRKD3, PRKG1, PRMT2, PRODH, PROS1, PRPF6, PRUNE2, PTCH1, PTCRA, PTGS2, PTK6, PTP4A3, PTPN21, PTPN9, PTPRS, PTRH1, PTTG1IP, PYCARD,
PYGB, PYGL, R3HCC1L, R3HDM2, RAB11FIP4, RAB17, RAB27A, RAB38, RAB3D, RAB40B, RAB43, RAB5B, RAB6B, RALGDS, RALGPS2, RANBP10, RAPGEF1, RASSF3, RAVER2, RB1CC1, RBFOX2, RBKS, RBL2, RCAN3, RCOR3,
RENBP, RERE, RETREG2, RETREG3, RETSAT, REX1BD, RGL2, RGS11, RGS12, RGS20, RHOB, RHOBTB3, RING1, RIPK4, RMND5A, RNASE12, RNASEL, RNF103, RNF123, RNF157, RNF170, RNF44, RNMT, RNPEPL1, RPL10A,
RPL12, RPL13A, RPL15, RPL3, RPRD1A, RPS6KA2, RRAGB, RRAS, RSF1, RSPH3, RXRB, S100A1, S100A13, S100A6, SACK1G, SACK1H, SARM1, SATB1, SBF2, SCARF2, SCO2, SCRN2, SEMA4F, SEMA5A, SEMA6A,
SEMA6C, SEMA6D, SEPTIN10, SERINC1, SERPINE2, SESTD1, SETDB2, SEZ6L2, SFTPA2, SGCD, SGK1, SGSH, SGSM2, SH3BGRL, SH3GLB2, SH3TC1, SH3YL1, SHFL, SIAE, SIN3B, SIRT2, SKI, SLC12A6, SLC12A9, SLC16A5,
SLC16A6, SLC18A3, SLC1A4, SLC23A1, SLC24A1, SLC24A5, SLC25A16, SLC25A37, SLC25A45, SLC25A6, SLC26A11, SLC26A2, SLC27A1, SLC27A3, SLC29A3, SLC35D2, SLC35E2B, SLC38A1, SLC38A10, SLC38A2, SLC43A1, SLC44A1, SLC44A2, SLC49A3, SLC5A4,
SLC66A3, SLC6A12, SLC6A15, SLC9A3, SLU7, SMARCA1, SMIM14, SMIM29, SNAP23, SNX25, SNX30, SNX33, SNX8, SNX9, SORBS1, SORBS3, SOS2, SOX10, SP100, SPACA9, SPAG9, SPATA13, SPATA20, SPG11, SPIRE1,
SPIRE2, SPOCK1, SPON2, SPRY1, SPRY2, SPRY4, SPSB3, SPTBN1, SPTLC2, SQSTM1, SREBF2, SSH3, SSU72, ST3GAL5, ST6GALNAC2, ST8SIA6, STARD10, STARD13, STAT2, STAT5A, STAT6, STING1, STK10, STK32A, STK4,
STON1, STX7, STXBP1, STXBP2, SUMF2, SVIL, SWAP70, SWT1, SYNC, SYNE1, SYTL5, TAF4B, TANC1, TANGO2, TAPBP, TATDN3, TBC1D14, TBC1D15, TBC1D16, TBC1D17, TBC1D19, TBC1D2, TBC1D25, TBC1D2B, TBC1D4,
TBC1D5, TBC1D8, TBC1D9, TBKBP1, TCF7L2, TCP11L1, TCP11L2, TDRD3, TECPR2, TEKTIP1, TEP1, TEPSIN, TFAP2A, TFF3, TGFB1I1, TGIF1, THBS3, THNSL2, TICAM1, TIMM50, TIMP2, TINCR, TK2, TKFC, TLE1,
TLE3, TM4SF1, TM7SF2, TMBIM1, TMCC3, TMEM117, TMEM129, TMEM140, TMEM44, TMEM50A, TMEM63A, TMEM87A, TNFAIP3, TNFRSF11A, TNFRSF14, TNFSF12, TNKS, TNNT1, TNS1, TNS3, TOLLIP, TOM1, TOM1L2, TPCN2, TPPP,
TPRA1, TPRG1L, TRADD, TRAF3IP2, TRAK2, TRAPPC6A, TRIB1, TRIB2, TRIM25, TRIM47, TRIM63, TRIM8, TRIOBP, TRIQK, TRNP1, TRPM1, TRPM4, TSC1, TSC22D4, TSG101, TSNARE1, TSPAN10, TSPAN4, TSPO, TSPYL1,
TSTD1, TTC28, TTLL1, TTR, TUBA1A, TULP4, TYR, TYRP1, UBALD1, UBALD2, UBE2H, UBE2Q2, UBR2, UGCG, ULK1, ULK2, UNC13D, UNC93B1, USH2A, USP6NL, UST, VAMP4, VAPA, VAT1, VEPH1,
VIM, VPS28, VPS41, VPS51, VWA1, VWA5A, WASF2, WASHC2A, WASHC2C, WASL, WBP2, WDR11, WDR19, WDR45, WDR48, WDR59, WDR81, WDR91, WDTC1, WIPI1, WIPI2, WNT11, WWC3, XPC, YPEL2,
YPEL3, YPEL4, YPEL5, ZBED1, ZBTB10, ZBTB20, ZBTB4, ZBTB44, ZC2HC1A, ZC3H4, ZC3H6, ZC3H7B, ZCCHC14, ZCCHC24, ZER1, ZFP36, ZFTA, ZFTRAF1, ZFYVE1, ZFYVE16, ZFYVE28, ZHX2, ZKSCAN1, ZKSCAN8, ZNF24,
ZNF277, ZNF33B, ZNF358, ZNF362, ZNF397, ZNF581, ZNF608, ZNF641, ZNF704, ZNF749, ZNF76, ZNF773, ZNF862, ZNFX1, ZSWIM4

Down-regulated or lower (1765):
MDC1, DCTPP1, SZRD1, VBP1, ITGA4, SPNS1, DLGAP5, PCNA, TMED3, FARSA, SLC1A3, CDC7, UXT, PFN1, OSTC, ERVK3-1, MAPRE1, FBXL7, PGM1, EPB41L2, DERL2, CRELD2, NAP1L4, NUP85, MPDU1,
DCLRE1A, PSMC6, EMC7, CCT7, VDAC1, YWHAQ, CDKN3, ATP6V0B, ITGAE, ESPL1, ZNF273, THOP1, ATP5F1B, ASPH, CREB3L2, TASOR2, PCDHGC3, DPF1, TEX2, WDR82, NPLOC4, SEC61G, FIP1L1, CLK3, TSLIG3A,
CDC25B, PGAM5, RNF121, PSMD2, CRADD, PAPOLA, MYDGF, BPNT2, ADM, PSMD1, HNRNPH1, TENT4A, IL7R, POC1A, RBM14-RBM4, IDH3A, GAS7, LONRF2, KRT10, GTF3C6, EIF2S1, PRPF31, NTMT1, KHSRP, TLCD3A,
RAD51AP1, NXPH4, KNTC1, PNO1, JMJD6, LAD1, TMEM158, HNRNPD, CHEK1, METAP2, CCDC34, DNAJA1, GALE, POLR2D, HMGB2, CCDC59, EFNB2, KIAA0930, YARS1, NAA50, TIMM21, PGAM4, STK39, RANBP1, DPH2,
RSL1D1, RAB33B, DDX56, CNPY2, NCAPH2, PPIL1, SAMD5, XPO5, GLO1, NDUFAF5, NRAS, POP7, VOPP1, SMIM15, PWP2, SDC4, CIP2A, ASPM, MTDH, ISM1, PRPF8, FANCI, BIRC5, SLC43A3, IQCE,
POGLUT2, CEP55, POLA2, RTKN2, FOSL1, MYB, POLD2, FANCE, NEDD4, SNRPB, RFC5, DNAJC10, TEDC2, JADE1, SAPCD2, NEMP1, KHDRBS3, KNSTRN, ALG8, PALM2AKAP2, CENPL, KMT5A, GDF11, XRCC2, NUP155,
LMTK1, SEC24D, SIPA1L1, SOX2, PDE4DIP, TCAF2, FBXO45, SKA1, TSR1, GEMIN6, ARHGAP26, MSH2, INTS8, PBK, EMC1, HSPE1, SMC4, DRAP1, BCAS2, SSR1, ADGRG1, H2AX, SSX2IP, PLP2, MCC,
FAF1, CISD2, TFDP1, TXNDC5, ABCB6, PRR11, SNRPG, ATP5F1A, TMTC2, NGRN, ALDOC, ANP32E, MTA2, MESD, TGFBI, CEP20, ISG20L2, KIF22, SERP1, SAP30, CHAC2, RAD51C, MYBBP1A, UQCRQ, SRSF3,
LUM, PDZRN3, SERPINH1, HILPDA, DHX9, SCAF1, RBM8A, BUB3, ATP2B1, SUGT1, PDIA6, SEC24A, FAM168B, CDK4, SLC25A21, PROSER1, MTCH2, OLFM1, CCNA2, SLC7A1, ERRFI1, PVR, EMP2, EPRS1, QTRT2,
UBE2M, PLSCR1, THAP12, MRPL52, TUBB, GORASP2, MAK16, E2F7, SARNP, IARS1, CCDC47, RIOK2, COQ2, NUCKS1, MEX3C, STRIP2, SUV39H1, GAPDH, SUZ12, CTU2, GPT2, CCT3, LSM5, GTF3A, SRFBP1,
DCLRE1B, HM13, NCLN, SEPHS1, POLR2B, ZNF143, NOL6, OSBPL6, HDLBP, NUP160, ESPN, DNAJC25, HROB, PA2G4, PPT1, AGPS, GINS2, SMPD4, IL1RAP, PPIH, AHCTF1, COA1, DHFR, COX20, UTP4,
CBX1, DNAJC1, RAB7B, HASPIN, RBM22, PUF60, FAF2, CBX5, TPI1, PPAN-P2RY11, SRRT, PSMA5, MRPL9, COTL1, LSM1, CAND1, SLC39A7, LNPK, HNRNPM, HAUS7, NUP205, NEFM, RPS6KA3, NUP98, CADPS,
HBS1L, ZBTB18, AGK, DHDDS, ACTL6A, TFAM, LDHD, LCLAT1, HIRIP3, FAM178B, EIF5, CSK, PCDHB11, E2F4, MLXIPL, CDC6, CHEK2, FUCA2, WARS1, HMGN2, SRSF4, FKBP4, POLA1, MRPS18C, CDCA7L,
GFRA1, PTPRA, DPYSL3, GULP1, PLOD1, DCUN1D5, TCERG1, RFC4, DNTTIP2, IGFBP3, NCAPD3, TEX261, MKKS, HDGFL3, DOHH, TRA2B, DDX1, CYP1B1, DDIT4, LDHB, DDX39A, RIMKLA, ADAM9, EIF2B5, UPP1,
IFRD1, TDP1, COPS3, KIF2C, CKAP2, FIGNL1, NUDT5, SSR2, COPB2, FBL, SPCS2, RCAN1, PSMC4, LSM10, EXOSC2, DDX46, HNRNPU, GLIPR1, CENPF, P4HA1, NARS1, DDX18, LARP4, VDAC3, RFC2,
SURF4, BOLA3, MCM7, ENG, CPOX, NOC3L, BMS1, RCN1, R3HDM1, CCNB1, KPNA3, NPM1, DONSON, MTHFD2, DEK, SERBP1, CDK6, GPX8, KNOP1, GINS1, ASDURF, SMG5, EPOP, EME1, RBBP5,
PSMA4, PTGES2, SPATS2L, ADAMTS1, SCCPDH, ANAPC1, SRXN1, TXNDC17, FCRLA, COX7B, PKM, AGPAT1, PRPF40A, CMPK1, E2F8, TSPEAR, ZNF200, VCAN, SPC25, PPIF, CCT2, OIP5, CCT8, TARDBP, TECR,
GPS1, EMC8, SGTA, EWSR1, PES1, PCDH18, PIK3R1, MRPL11, PPIB, SAFB, DHX15, PAK1IP1, CENPE, MASTL, POLD3, TIMP3, ORC6, PPA1, DUS3L, TRIP13, SNRPA1, CENPU, DDX3Y, SLC7A5, TUBB4B,
SAAL1, SFXN1, BIN3, HDGF, SSB, POFUT1, KRTCAP2, RAI1, SCARB2, SENP1, SLC36A4, ADPGK, BUD23, SOCS4, NOMO2, HEXB, HMMR, CDK16, NDUFAF8, VTA1, STOX2, CIAPIN1, EIF4A1, KIF14, SNRPF,
PDRG1, POLR1B, PATL1, MAPKAP1, CGAS, FLNB, CCDC124, KIFC1, RND3, ZNF107, RCAN2, VRK1, NUS1, MRPL35, SF3B3, TUBA1C, EEF1E1, MCM4, LOXL2, PPP4R3A, EIF5B, LMNB2, TCP1, LAPTM4B, PMP2,
DAZAP1, ICMT, SHMT2, SLC39A14, NUP58, DDX41, EIF5AL1, YWHAG, IGFBP5, LIMK1, MSANTD3, GPR180, PSMC1, MFSD2A, ALG5, PSMB5, TAGLN2, TTI1, POTEF, AIRIM, RAB8A, TSSC4, PSMD4, HCCS, STIP1,
PSMC2, SMC3, SEMA3B, SAR1A, GGCT, CDK1, ATP1B1, WDR76, SLC11A2, TMEM38B, MED12, EIF2S2, RUVBL2, E2F2, ARL6IP1, RPE, PARPBP, CLPB, UGP2, HMGB1, YRDC, TOE1, EIF4G1, CTDSPL2, XRCC6,
MDH2, MRPL40, TEX30, PSMA1, SKIC8, ALAS1, UQCC3, WDR62, LYAR, POLE3, ENC1, PDPK1, POLR3K, ILF3, UBE2V2, HYOU1, PDK3, PREB, PPID, PLEKHO1, PRPF38B, SYTL2, SNRNP40, ERO1A, WDR5,
SPHK1, MAP3K4, ATG9B, NID1, CLSPN, CDC45, EGLN1, NCAPG, PARP1, GANAB, SF1, NOL11, PRMT3, PSMA2, SPAG1, SKA2, INPP5F, PRMT5, FAM111B, PPM1G, NCK2, RBM17, EXO1, MRPL3, XRCC5,
FANCG, CHST3, CTSC, COX5A, MRPL1, ITGA5, ETF1, METTL4, ENTPD7, EEPD1, CHST6, DEPDC1B, PMAIP1, OLA1, PTDSS1, CHAMP1, NRXN3, MRPL46, SGO2, ANKRD54, ATG3, TIMELESS, ITGA6, CTNNAL1, AKAP6,
DNAJB11, MTFR2, SVIP, TRIM28, RTN4IP1, LMAN1, PPIA, HNRNPUL2, AAK1, TMX3, MMP8, KARS1, PRIM1, BRIX1, CNOT9, RNF150, AK2, GOLM1, TMX1, NAT10, NASP, CTNNA1, XPOT, CDC25A, BRMS1L,
MPHOSPH9, SSRP1, TUBG1, HSPA5, VPS72, PSMD14, SNX11, C2CD3, SEL1L3, CCDC137, RNASEH2A, MFN2, SGO1, PI15, TMEM109, TIMM10B, CHCHD3, MAGED1, TUBB6, TLCD4, HEXIM1, ALKBH5, COLGALT1, UBE2I, PGP,
NDC1, APEX2, CKAP2L, MAML2, DENR, ELOC, USP32, ID3, GTSE1, PINX1, LMNB1, CDV3, U2AF2, MRPL48, GAS2L1, GSPT1, PITPNM3, DCAF15, CDK5RAP2, CASP2, HSP90AA1, THBS2, BHLHE40, SRSF2, PLK4,
VARS1, RRP7A, MORF4L2, PDSS1, UBE2L3, SDHAF3, POLR2C, TMEM214, AIFM1, NECTIN1, MRPL39, RECQL4, ITPK1, KIF23, BTG3, TPD52, MLXIP, RAD54B, COA7, CABLES2, MYO19, RBL1, GMPS, SEC61B, DMD,
WDR1, ASF1A, ZWINT, CSE1L, SRP9, SRP19, AGPAT5, TXLNA, SLC16A1, EIF2B1, UHRF1, EMSY, STIL, NCALD, NAE1, RNF138, RTTN, PRPF38A, DNAJC5, ERI1, SET, TPM3, SORD, PDLIM7, ZNF530,
TENT5A, GMNN, LHFPL6, LAMA4, SEC23IP, NLRP2B, SEC13, DNA2, LOXL3, ARHGEF39, CLPTM1L, POU3F2, HSPA8, TMEM45A, WDR43, DAG1, ABHD2, NEIL3, SLC16A3, UBN1, HSPBP1, NFKBIB, KIF15, MOCOS, RPS26,
TSPAN3, RAD54L, BRCA1, NRP1, ASCC3, CDT1, SLC25A15, CCNI, BRSK1, TMX2, HMGN1, RPN1, PSMC5, PIGW, TFRC, ZNF827, MSTO1, ADAMTS5, STT3A, EZH2, NUDT15, ZMYND19, NCAPD2, CCT6A, GASK1B,
NOL10, ATAD2, MPC2, TONSL, SRPRA, CWF19L1, AATF, TRMT61A, PRCC, TUBB2B, HJURP, GLRX3, RINT1, NPTX2, P3H1, BANF1, DDB2, RPF2, PSMD3, SERINC5, PAPSS2, COPG1, DNAJA3, PKMYT1, SIVA1,
CDC20, AP1G1, EXOSC10, NMT1, TNFRSF19, NOL7, ATF4, GABPB1, PTGES3, RNASEH1, PRPS1L1, SLC5A6, TNFRSF21, SPDL1, SPOCD1, CEP170, SNRPC, SLC7A6, ACTN4, LMCD1, LRP12, ATP1B3, PCLAF, CCNE1, ZNF146,
NDUFAF4, MED8, GTPBP4, PSMB3, GART, SRP68, PSMA6, CENPW, PLK1, PSMG3, CADM1, CCP110, MTBP, GSR, SRSF1, PFKP, GAS2L3, STT3B, SPARC, GINS4, SLC45A2, TMEM209, PLRG1, RPL7L1, DTYMK,
PNPT1, ACTR3, EED, PSMD6, POLR3G, NREP, AHR, PSMA7, USP39, MIS12, JPT1, WDR36, NDUFS6, ERCC6L, TCF19, ANKRD44, CADM4, HNRNPL, LIMCH1, PTMA, STC2, PFDN2, MCM10, SPAG5, NUP43,
MTRR, TAC4, TUBGCP4, XPO1, CKAP4, DCAF13, NOP16, MKI67, KIF18A, S1PR3, CHTF18, PSMB2, ACTR2, REPIN1, TICRR, ZCCHC4, KNL1, GNPNAT1, C1QBP, KIF20B, GNL3, SLBP, SLC39A8, STXBP6, HNRNPC,
PSMD5, CKAP5, RRP36, LAS1L, ACSL1, LSM3, LDLR, EXOSC3, MYO10, RCC1, DHX33, CCDC138, RRP9, FRMD6, PLEKHS1, KIF5B, DGCR8, HOOK2, DBF4, MILR1, KIAA1549L, FTSJ1, TMCO1, EEF1D, UBE2T,
SAFB2, SHC4, UBE2N, CHRNA5, TYMS, ESCO2, PRMT2IP, TMEM201, DNAJC8, VPS8, XRCC3, HIGD1A, SAXO6, PRDX1, ETFA, ARRDC4, CCNB2, AK4, CDC27, ALYREF, KPNB1, HSPD1, TXNDC12, PRDX5, EIF4G2,
MACROH2A1, SNX5, LCTL, SOAT1, NDUFAB1, NDOR1, MEA1, DOT1L, CEP128, GCSH, HAUS2, APMAP, NFATC3, FGFRL1, CCDC88A, GPATCH11, MRPS15, DNAJC9, BRIP1, SRP72, DIAPH3, IPO9, CENPK, SF3A3, HDHD5,
SLC38A12, HSPA4L, ADAM19, WWC1, PRPF4, B4GALT6, ILF2, RNASEH2B, SEMA6B, CENPS-CORT, PARL, RNASE7, AUNIP, MRTO4, MIURF, POP5, SRMS, SRSF7, TRAM2, PPP1R14B, NIP7, SLC35B1, PHF19, PSMC3IP, PSMD13,
HSPA4, TOX2, RRM1, ALDH18A1, TUBA4A, BORA, NRP2, SSR3, PSMC3, TAF2, GJD3, ZC3H15, ARL13B, MAGT1, TRMU, TOMM5, RFWD3, NUP50, GRPEL2, IPO5, STON2, POPDC3, PHGDH, GTF3C5, CDK2AP1,
EPHA4, SDC3, PSMD12, DHX37, ARL6IP6, ASF1B, BAG2, CCNK, TATDN2, MAP1B, HAT1, NUP62, NOC2L, B3GALNT2, NRM, INTS13, SF3B2, AGO2, STOML2, TNFRSF12A, FAM219A, SMC1A, CDCA8, CDH2, PFAS,
GXYLT2, KDELR2, MCMBP, SRPRB, LSG1, INTS7, NUP93, OSBPL3, NPPC, FRMD5, STARD7, OAF, RAN, CNN2, NUDC, TSEN54, PPP1R3C, TTF2, NABP2, EXOSC9, PCDH1, PDCD5, MELK, CDCA5, PAICS,
H2AZ1, SHTN1, KIF18B, NUP188, TNPO3, MSH6, HELLS, MYO1B, YWHAZ, DKC1, CLTB, NAMPT, PDIA3, MRM2, NCAPH, PMEPA1, GOT2, ZNF473, PEG10, TMEM97, EGFL8, COMMD4, WDR45B, MRPL13, NGFR,
UBE2V1, CENPA, REEP4, PRKCA, SNTB1, GGCX, TMEM11, SH2B3, PCDH7, ANAPC5, ZWILCH, BOP1, TMEM167A, CRCP, ATP2A2, CS, SLC25A19, EIF3I, SLC25A5, HDAC2, TMEM237, POLE4, MRPL42, PRDX3, TMED9,
LMO4, LACC1, EIF3B, ATF5, LTBP1, PSAT1, GARS1, PSD3, MARS1, PLCB4, USP7, MRS2, MIS18BP1, ZNF778, BZW2, TIMCC, GEMIN4, SLC6A6, BAZ1B, ADAM23, MCRIP2, TGFA, MAP2K2, CENPM, RCC2,
BCL7B, NOP56, TMX4, COA4, ATP10B, BARD1, APOLD1, E2F1, BRCA2, DDRGK1, CHORDC1, GEMIN5, MANF, SEC61A1, GINS3, SLC1A5, NAT8, MYBL2, CRKL, MTREX, CEP57L1, ANKRD52, CHUK, NIF3L1, PIK3R3,
POLE2, CENPI, LETM1, CNN3, HIF1A, JPT2, ITM2A, RBBP8, GFM1, ANAPC7, FOXM1, TPX2, HNRNPH3, PDE4D, DSN1, QKI, PDXP, NPR2, CENPN, MCM5, MRPS5, RFC3, SART1, ARHGAP18, XPO6,
HNRNPR, ARHGAP11A, MTHFD1, BTN2A1, AEN, CPSF2, RNF4, MNS1, CDK11B, UQCRC1, TRAIP, RAVER1, SH3PXD2B, NCS1, C19orf47, CTSL, SACK1D, MAPK6, WDR77, SYNCRIP, BCL2L12, ENO1, GPD2, BUB1B, THAP7,
ABCE1, RB1, TPM4, BICC1, FNDC3B, RUNX1, POM121, C4orf46, PDE1C, ERP44, SNRPB2, LIN9, DUSP5, FANCD2, API5, DSCC1, RASEF, GRWD1, FBXO5, TCHP, MCM8, CYFIP2, SHC1, VLDLR, TJP2,
RAB5IF, RNF40, AIF1L, AMMECR1, COL16A1, UCHL5, ATAD5, DEGS1, DDX3X, SDHB, FOXD1, UBA1, SDF2L1, HSPH1, PPFIA4, PIMREG, TUBA1B, FHDC1, GPSM2, GJB1, ACER3, ENO2, DNMT1, SASS6, TIMM10,
DDX23, RPL22L1, POLD1, H3-3B, PPP2R5E, ITPR1, LSM12, FANCA, RTCB, SLAMF9, POGLUT3, CKS1B, SH3BP5, KPNA2, RPTOR, EFTUD2, NUP37, TGFB3, ITGB3BP, NME1, MAP2K1, ERAL1, NAA15, G3BP1, COPS6,
PLAT, GPAT4, TOP1, MRPS34, SCARB1, TMED2, PSME3IP1, TGFB2, MRPL17, MTFP1, DCBLD2, FARSB, SASH1, PDAP1, PPARGC1A, TACC3, AURKB, RACGAP1, NFIL3, PSMD7, LRR1, CACNA1E, CALR, LLPH, COL9A3,
BCCIP, SLC39A1, PRKRA, LYPD1, PLAAT3, RRS1, TIMM23, TAF5, RPP30, ZNF804A, TENM3, MMADHC, FAM162A, INSIG2, MIX23, CDCA4, RASSF1, VEGFA, HSP90AB1, GXYLT1, MRPS24, POLK, FGFR4, USP1, MZT1,
SENP3, SLAIN1, CHAF1A, CDC123, ARF4, TCOF1, KXD1, ATP5MC3, MGAT5B, VDAC2, TEDC1, LDHA, AUP1, RNPS1, CENPX, OTUD3, GPAT3, PITPNB, SH3PXD2A, FIRRM, SH3RF2, FMNL3, SPC24, FANCB, SEC14L3,
MRPS7, PGK1, SPTSSA, TROAP, NDUFA9, KPNA1, CYCS, ABCF1, CDCA3, APLN, RBMS1, CDR2, PTTG1, GOLT1A, HNRNPA3, MRFAP1, DNAJC7, SRPK1, CSRP2, MLEC, PDS5B, ZW10, ELAVL1, NETO2, DDX50,
BNIP3, MICOS10, RMI1, APOBEC3B, CMSS1, TIMM22, FABP5, TBX2, NEDD1, EXOSC4, TMEM106C, NUF2, RAD51D, CEP78, CHCHD2, SLC4A2, FEN1, PHB1, TSEN15, GALNT12, TOPBP1, ANP32A, COL1A1, NUP54, SLC7A11,
CDKN2C, ATP5PB, FAM111A, KIAA2013, SUPT16H, SEMA3A, MTOR, MCM6, TOMM40, GTF2A2, FOXRED1, SRSF9, PDGFC, TSLIG3B, VMP1, ZMPSTE24, PSMD11, WDR3, CSTF2, ACSL3, EBNA1BP2, PSMA3, HRAS, UBE2C, PDF,
NAA25, GBE1, DHX30, PLS1, SMTN, LSM4, CSNK2A2, IMPDH2, FANCM, GMPPB, ECT2, HAUS8, NEK2, CRY1, EXT2, SLC45A3, SLC3A2, SKA3, DDX19A, DUSP12, SLC39A6, SHCBP1, MAD2L1, NDC80, WDR46,
OSBPL10, HSPA9, UBA5, CEBPG, USB1, ATP13A1, EIF4E, ZGRF1, EIF3J, POLR1A, SOCS3, PRIM2, TIPIN, HSP90B1, ZNF598, CMC2, SMARCD1, FAM13C, FXYD3, E2F3, WDR4, MMS22L, BUB1, TCN1, MDH1,
EXOSC8, MRPL47, KIF11, CHAF1B, TUBGCP5, NCAPG2, TARS1, DDIAS, GNPDA1, TMPO, RAB20, DHX29, PUDP, CHN1, UGGT1, NSUN2, SNRNP25, LONP1, PSMB1, PNRC2, AARS1, MIS18A, MRGBP, LBR, RRM2,
GTF3C4, RER1, KDM1A, FTSJ3, SEC23B, RNASE3, ATAD3A, CLTC, KITLG, HEATR3, CANX, DEPDC1, UFD1, PARP2, GPATCH4, LMAN2L, TIMM44, STK17A, RELT, PRMT1, RBBP7, KIRREL1, PACSIN2, NANS, BCL2A1,
PDIA5, CCAR1, MCM3, DCT, HIVEP3, EIF2B3, CLIC1, CENPO, NOP2, PDIA4, SHB, NSD2, MRPL37, DOLPP1, HNRNPA2B1, MUSK, YKT6, PPP2CA, ROBO1, DDX47, LRRC45, IPO4, URB2, MRPS9, DARS2,
OBI1, RRP1B, CCT5, ZFR, VPS37B, ERLIN1, KIF4A, NUSAP1, UBE3A, PBX3, ABCF2, SEPTIN9, GRK6, SSBP1, C11orf24, CBR1, DTL, DNAJC11, NVL, PCDHB16, SFMBT2, CALU, GGH, SLC25A25, IFRD2,
NT5DC2, NOLC1, ABCG2, SLC25A10, AP1B1, PPRC1, UBE2J2, FRMD4A, FLRT3, HNRNPAB, UBR7, QRSL1, STC1, KIF20A, POLR1F, MRPL19, PDLIM4, CCND3, MRPS11, P4HA2, YTHDF1, UBASH3B, CDCA2, PITHD1, SMAP2,
USP21, PLCB1, PSME3, GMPPA, GPN3, U2SURP, ANGPTL4, CTPS1, INAFM2, LTV1, ZFP91, NUP107, FKBP14, NPM3, PKN1, CCNE2, CCN3, DPEP3, MED27, STK40, CCT4, CTDNEP1, BRPF3, TOP2A, TIMM17A,
PARK7, HCFC1, DDIT3, P4HB, UBE2S, CCAR2, PPY, PLOD2, GRPEL1, SLC39A3, PRC1, TTK, PTBP1, ADGRG6, NUP88, MATN2, UPF3B, TTYH3, PRKDC, NUCB2, PSRC1, FAM78B, KRR1, GTF2F2, INCENP,
CDC37, EIF4H, CYB5B, DMTN, CORO1C, ADRM1, BRI3BP, LRRC59, RUVBL1, TK1, CHSY1, PPP5C, PPP2R2A, ANLN, AURKA, LOC112694756, LRPPRC, SUV39H2, HSPA14, RAD51, TMEM229B, TAF13, PKP4, U2AF1, ATL2,
PRAG1, SLC2A1, SCRIB, ORC5, HAUS6, GALNT2, SLF1, IMP4, ZC3H18, CCNF, UQCRFS1, NOP58, ID1, KPNA6, PPP2R1B, ARPC5L, ALG3, SREBF1, OXCT1, BCLAF1, SCD, PRADC1, SAE1, SAMD1, PMM2,
ECHDC1, TPM1, MYBL1, IDH2, TUFM, SMIM44, SNRPD2, JTB, CUTC, CCDC86, TRMT6, NAV1, BZW1, CTNNBL1, PHACTR1
